furosemide-3197
Homo sapiens, Harmonizome dataset CMAP Signatures of Differentially Expressed Genes for Small Molecules

Set type: small molecule perturbation
Association: gene-small molecule associations by differential expression of gene following small molecule perturbation
Measurement: gene expression by microarray

Increased expression (98):
A1CF, ABCB9, AHCYL1, ANTXR1, ARHGDIG, ARID4B, ARTN, ASIC3, ATF7IP, B4GALT6, BAZ2A, BUD31, C2, CACNA1A, CCDC71, CCR1, CDC14B, CDKAL1, CEMIP, CERS4, CGA, CHN2, COL1A2, COL6A1, CYP17A1,
CYP3A5, DAPK2, DCTN1, FER1L4, FH, FLNC, FSHB, GJA8, GPSM3, GRIN1, HCN2, HERC2P3, HLF, IFIT1, IGLL3P, IL1RN, ITGAX, ITM2C, KIAA0040, KIAA1654, KIF25, KIR3DX1, KLHL1, KRIT1, KRT9,
L3MBTL1, LAMC2, LCT, LMF2, MAP2K5, MAST2, MELTF, MIIP, MINK1, MOXD1, MRC2, MYOF, NEDD4L, OPCML, OR2F1, PDE4A, PER1, PIGC, PIK3R5, PLA2G4C, PLEKHS1, PRDM1, PRKG2, PSD4, RASAL2,
RUNX1, RUSC2, SCNN1A, SLCO1A2, SNCG, SPPL2B, STOM, STRA6, TAPBP, TAT, TBX1, TDRD12, THBD, TNC, TPM2, TUT4, UBE2B, VPREB3, WDR4, WSB1, ZFP36L2, ZNF384, ZXDB

Decreased expression (97):
- HOXC8 (homeobox C8)
- NPIPB3 (nuclear pore complex interacting protein family member B3)
- DNMT3A (DNA methyltransferase 3 alpha)
- MBOAT2 (membrane bound glycerophospholipid O-acyltransferase 2)
- HERC6 (HECT and RLD domain containing E3 ubiquitin protein ligase family member 6)
- MPO (myeloperoxidase)
- EMSY (EMSY transcriptional repressor, BRCA2 interacting)
- KLF2 (KLF transcription factor 2)
- ZNF365 (zinc finger protein 365)
- TSC22D4 (TSC22 domain family member 4)
- SLC67A1-AS (SLC67A1 antisense RNA)
- CAPN15 (calpain 15)
- LINC03124 (long independently transcribed non-coding RNA 3124)
- KYAT1 (kynurenine aminotransferase 1)
- ACAD10 (acyl-CoA dehydrogenase family member 10)
- GPX1 (glutathione peroxidase 1)
- DNAH17 (dynein axonemal heavy chain 17)
- SPRY2 (sprouty RTK signaling antagonist 2)
- TMEM120B (transmembrane protein 120B)
- TMEM212 (transmembrane protein 212)
- SREK1IP1 (SREK1 interacting protein 1)
- UPK3B (uroplakin 3B)
- LAMA3 (laminin subunit alpha 3)
- CTNNBIP1 (catenin beta interacting protein 1)
- MMRN2 (multimerin 2)
- ITGA10 (integrin subunit alpha 10)
- ANKRD2 (ankyrin repeat domain 2)
- NAA80 (N-alpha-acetyltransferase 80, NatH catalytic subunit)
- TCP10L3 (t-complex 10 like 3 (pseudogene))
- INHA (inhibin subunit alpha)
- CD53 (CD53 molecule)
- PTDSS2 (phosphatidylserine synthase 2)
- DYSF (dysferlin)
- SAA4 (serum amyloid A4, constitutive)
- JUNB (JunB proto-oncogene, AP-1 transcription factor subunit)
- CSTA (cystatin A)
- SRGN (serglycin)
- FBXO4 (F-box protein 4)
- VCPIP1 (valosin containing protein interacting protein 1)
- CAMKV (CaM kinase like vesicle associated)
- ADRA2C (adrenoceptor alpha 2C)
- NIPAL2 (NIPA like domain containing 2)
- STX1A (syntaxin 1A)
- NDOR1 (NADPH dependent diflavin oxidoreductase 1)
- ENO3 (enolase 3)
- PC (pyruvate carboxylase)
- ZNF35 (zinc finger protein 35)
- PPP2R3B (protein phosphatase 2 regulatory subunit B''beta)
- SLC35C1 (solute carrier family 35 member C1)
- PSAT1 (phosphoserine aminotransferase 1)
- LOC202181
- GNG7 (G protein subunit gamma 7)
- NFKBIL1 (NFKB inhibitor like 1)
- ARHGEF6 (Rac/Cdc42 guanine nucleotide exchange factor 6)
- HSD17B14 (hydroxysteroid 17-beta dehydrogenase 14)
- CLCN5 (Cl-/H+ antiporter 5)
- GABRG2 (gamma-aminobutyric acid type A receptor subunit gamma2)
- HOXC10 (homeobox C10)
- XK (X-linked Kx blood group antigen, Kell and VPS13A binding protein)
- CHST8 (carbohydrate sulfotransferase 8)
- ZBTB44 (zinc finger and BTB domain containing 44)
- CLCN6 (Cl-/H+ antiporter 6)
- C14orf93 (chromosome 14 open reading frame 93)
- CHAC1 (ChaC glutathione specific gamma-glutamylcyclotransferase 1)
- ACTG2 (actin gamma 2, smooth muscle)
- SFXN3 (sideroflexin 3)
- SRD5A3 (steroid 5 alpha-reductase 3)
- LRRC37A3 (leucine rich repeat containing 37 member A3)
- CLIP4 (CAP-Gly domain containing linker protein family member 4)
- CHST7 (carbohydrate sulfotransferase 7)
- SLC2A6 (solute carrier family 2 member 6)
- FLT4 (fms related receptor tyrosine kinase 4)
- ABHD17B (abhydrolase domain containing 17B, depalmitoylase)
- RNF122 (ring finger protein 122)
- CDKN2D (cyclin dependent kinase inhibitor 2D)
- ITGA5 (integrin subunit alpha 5)
- DPY19L1P1 (DPY19L1 pseudogene 1)
- ZNF219 (zinc finger protein 219)
- GAMT (guanidinoacetate N-methyltransferase)
- LDHB (lactate dehydrogenase B)
- DGCR11 (DiGeorge syndrome critical region gene 11)
- HCFC1 (host cell factor C1)
- CLDN15 (claudin 15)
- ZDHHC11 (zDHHC palmitoyltransferase 11)
- TAOK1 (TAO kinase 1)
- DMTN (dematin actin binding protein)
- MAST3 (microtubule associated serine/threonine kinase 3)
- GLI3 (GLI family zinc finger 3)
- REM1 (RRAD and GEM like GTPase 1)
- MYO1E (myosin IE)
- DNAJC28 (DnaJ heat shock protein family (Hsp40) member C28)
- ZNF821 (zinc finger protein 821)
- LYZ (lysozyme)
- LMO2 (LIM domain only 2)
- ARHGDIB (Rho GDP dissociation inhibitor beta)
- GNL3LP1 (G protein nucleolar 3 like pseudogene 1)
- OVGP1 (oviductal glycoprotein 1)
